# 3hr fluphenazine

Organism: Rattus norvegicus
Source: Enrichr library TG GATES 2020
Set type: genes differentially expressed in rat or human cells and tissues after a compound
Resource: https://toxico.nibiohn.go.jp/english/

Genes (166):
Pabpn1, Pla2g12a, Pdxkl1, Pxmp4, Kmt2e, C11h21orf91, Prps2, Rbm39, Lmnb1, Baiap2l1, Fam110b, Foxa2, Nupr1, Bcl2l11, Fahd1, Sds, Raph1, Crybg3, Vgll4, Zfp189, Ifrd1, Nufip2, Cd200r1l, Slc25a32, Pnisr,
Spring1, Zfp354a, Slc25a25, Socs2, Gde1, Slc16a10, Tars1, Chn2, Ddit4, Tsc22d3, Il1rn, Zbtb4, Ccn2, Ripk4, Rbm26, Klf15, Rab30, B3gnt2, LOC102555400, Rnf144b, Tat, Phlda3, Otud1, Lpin1, Rnd3,
Bcor, Rchy1, Gpr146, Ankrd33b, Plk2, Irf2bp2, Herpud1, Mfsd2a, Arrdc3, Sv2b, Fkbp5, Nfe2l2, Rsrp1, Spag9, Nacc2, N4bp2l1, Ahctf1, Onecut1, Exph5, Paqr9, Cish, Nfe2, Mab21l3, Mafb, Myorg,
Tuba4a, Slc25a15, Coq10b, Creg1, Sesn2, Pim3, Dipk2a, Ppargc1a, Pdgfrb, Chka, Inhba, Ppargc1b, Slc38a2, Csnk1d, Igfbp1, Cldn25, Tubb4b, Id2, LOC100912093, Slc30a10, Dcaf13, Pkdcc, Il6r, Ppcs, Tnfrsf11b,
Cdk12, Polg2, Anks4b, Akap8l, Got1, Rhpn2, Rexo4, Tubb2a, Nfat5, Klf9, Thoc5, Prkab1, Dhfr, Fam222a, Noct, Osgin1, Id3, Slc34a2, Adamts1, Tob1, Tnfaip3, Retreg1, Cyp7a1, Pde4b, Rgs3,
Atp1b1, Nfkbia, Rprm, Resp18, Mtmr7, Dusp6, Fabp7, Pptc7, Clic4, Zfp36l1, Rtp3, Rell1, Klf13, Nrip1, ALDR5, Zfp207, Tppp, Mid1ip1, Onecut2, Nectin2, Cebpb, Pgpep1, Tent5a, Srsf4, Ube2g2,
Por, Atxn1l, Mcm10, LOC102546992, Lpar6, Fmo3, Usp2, Enc1, Rasgef1b, Arl11, Gpbp1, Pcdh18, Card10, Arl4a, Ifi44l, Foxo1
